# Mepenzolate DB04843 mouse GSE50836 sample 2530

Organism: Mus musculus
Source: Enrichr library Drug Perturbations from GEO
Set type: genes differentially expressed after treatment with a drug or compound
Resource: http://www.ncbi.nlm.nih.gov/geo/

Up-regulated or higher (283):
2010001K21Rik 2610005L07Rik A530064D06RIK Abcg3 Adamts1 Adgrl2 Adipoq Adrb3 Ahsg Ahsp Akr1e1 Alb Ang5 Anxa8 Aqp6 Arhgap20 Arhgap40 Atp13a4 BC023105 Bex4 Bpifa2 Brme1 C030005K15Rik C1s1 C1s2
C2 C5ar2 Ca3 Ccl2 Ccl21f Ccl3 Ccl8 Ccne2 Ccr1 Ccr3 Cd300e Cd300lb Cdkn2c Cenpp Cfd Cftr Chia1 Ckap2l Clec4a4 Clec4e Cntn1 Col6a5 Cst3 Ctrc Cxcl10
Cxcl11 Cxcl9 Cxcr2 Cyp2d11 Cyp2d22 Cyp2d40 D130046C19Rik Defa35 Dleu2 Duxbl1 E2f8 E330012B07Rik Egfbp2 Elovl7 Enpp6 Ero1a Esm1 EU599041 Eya4 F12 F8 Fate1 Fbln2 Fbxo44 Foxn2
Fra10ac1 Gabra3 Gbp2 Gbp2b Gbp9 Gja5 Gm10484 Gm11810 Gm12185 Gm15772 Gm2237 Gm4841 Gm5512 Gpr141 Gpr21 Gstp1 Gstp2 Gypa H1f5 H2-T22 H2-T23 H2ac4 H2bc18 H2bc3 H3c14
H3c15 H3c4 H60b Hes1 Hnrnpa1l2-ps2 Hsf2 Htr2b Id4 Ifi211 Igfbp3 Igk-V1 Igk-V28 Igkc Igkv1-117 Igkv4-55 Igkv4-68 Igkv4-70 Igkv4-91 Igkv6-15 Igkv6-23 Igkv8-30 Igkv9-120 Iigp1b Iigp1c Il12b
Il12rb2 Il1a Il1b Il1r2 Itgb3bp Jchain Kif22 Klf10 Klk1b8 Klk1b9 Klra17 Kng2 Krtap31-2 Krtap4-9 Krtap9-22 Lacc1 Lalba Lce3c Lcn5 Lelp1 Lgals2 Lilrb4a Lilrb4b LOC100038422 LOC100048884
LOC435333 Lrrn4 Lrrtm3 Ly6i Lypd8l Miip Mir126a Mir181a-1 Mir181b-1 Mir1839 Mir186 Mir205 Mir223 Mir365-2 Mki67 Mmrn1 Moxd2 Mrgpra2a Msantd5f10 Msln Msr1 Mup2 Mup20 Mup3 Mup6
Mup7 Narf Ncapg Ndst3 Nkain3 Nox4 Npy1r Ntrk2 Obp1a Olfr908 Or10d4 Or14c41 Or1e1 Or1j16 Or2ag1 Or2l13 Or4c123 Or52a24 Or52n2 Or5m11b Or6p1 Or7e166 Or8j3 Or8k53 Or8u8
Oxct2a P2ry4 Pbld1 Phex Pianp Plac8 Plac9 Rbp7 Popdc3 Ppp2r2c Prg4 Prl3a1 Raet1b Ramacl Rarres1 Retnlg Rnase1 Rnase9 Rnf225 Rnf41 Rnu5g Ros1 Rpl15 Rpl35a Rpl36
Rps17 S100a8 S100a9 Saa3 Samt1 Scrg1 Sectm1a Sema3d Semp2l2b Serpina1c Serpina4-ps1 Sfrp2 Sgo2a Slc12a2 Slc15a1 Slc26a10 Slc37a1 Slc4a1 Snora16a Snord116 Snord37 Snord47 Snord49a Snord49b Snord61
Snord95 Snrpe Svs3a Sytl3 Tacstd2 Tgtp1 Timp1 Tlcd2 Tnfrsf9 Trem3 Trim30b Trim30d Ugt2b37 Upk1a Upk1b Vmn1r143 Vmn1r178 Vmn1r208 Vmn2r110 Vmn2r56 Vmn2r86 Wdr45b Zfp268 Zfp442 Zfp52
Zfp617 Zfp709 Zfp738 Zfp758 Zfp781a Zfp931 Zfp975 Zfp982

Down-regulated or lower (317):
Cdhr3, Or2d2b, Hspb6, A1bg, Fam107a, Amtn, Fmo3, Cyp2a5, Lrrc74b, Fhl2, Mfsd2a, Snapc5, Gjd2, Sult1d1, Zfp605, Exd1, Gm3373, Ldhb, Hpcal4, Cap2, Chi3l1, Smyd1, Clic6, Cds1, Akr1c18,
Trim12c, 5530400C23Rik, Grp, AF251705, Gm3696, Slamf1, Atp6v1b1, Frrs1, Fabp1, Rtn1, Ramp3, C6, Got1, Alox12, Krabd5, Rgs18, Gm3500, Or7a41, Ms4a4b, Atp7b, Slc17a7, Npr3, Anpep, Or10al5, Abcc4, Entpd5,
Chst15, Fam171b, Gm2897, Cabcoco1, Grik2, Mstn, G730007D18Rik, Pex11a, Cfap206, Mir708, Hmgcs2, Cidec, Hcar1, Bcl2a1d, BC048546, Fam3d, Clmn, Eif5a2, Tacr1, Rsph4a, Chil4, Slamf6, Rptn, Lrrc2, Gpc5,
Cd69, Angptl7, 1700024G13Rik, Mir224, Dcph1, Rpp40, B230354K17Rik, Slc17a4, Ak8, Mrgpra9, Lmod2, Igkj1, Or10al2, Cox6a2, D17H6S56E-5, BC005685, Ceacam10, Vmn1r85, Gm3636, Kcnv1, Itga2b, Tubb1, Sgcg, Rhox4d, Vaultrc5,
Abcb1b, Or52u1, Cytl1, Or5d38, Nt5dc3, Slc25a33, Cyp4a12a, Gm1971, Slitrk6, Gstt1, Myoz2, Arsj, Igkv5-43, Bpifa1, Eno4, Kif26b, Snrpn, Cbr3, H2-Eb1, Aldh3b3, Nrgn, Gp9, Saxo4, Oas1e, Chad,
Adrb2, Agr2, BC022687, Neto2, Igkv6-20, Mlip, Apol7b, Rhox4e, Zfp600, Klhl31, Itih4, Supt3, Slc38a4, Pla2g5, Angptl4, Gjb4, Smim8, Rhox2b, Or52h7, Baiap2l1, Cstb, Igf2, Snord118, Mrps35, Ssxb10,
Usp18, Bpifb1, Hamp, Ddit4, Sprr2b, Plp1, Defa31, Padi4, Pgr, Aldh3a1, Lypd2, Reg3g, Izumo2, Errfi1, Gp2, Ncam1, Siglece, Lipf, Slc5a12, Pigr, Xlr5a, Tmem267, Cd300lg, Cyp4a12b, Csdc2,
Hmgb3, Cst7, Ppbp, Tmem232, Rflnb, Gm3893, Gm5458, Dnaaf6, Or51r1, Hibch, Speer4d, Gm3002, Dnah12, Pnliprp1, Snord53, Ces1f, Tmprss11e, Ces1g, Mb, Nppa, Zbtb16, Fv1, Glb1l3, Or10ak9, Ak7,
Mill2, Dpp7, Zkscan4, Rxrg, Dynlt1a, H2-Ab1, P2ry12, Prb1c, Cstdc2, Clec1b, Tff2, Xirp2, Hjv, Rabl2, Pop4, Mt2, H2-Q6, Tafa1, Trim5, Colgalt2, Raet1e, Cox8b, Fkbp5, H4c2, Ttc14,
Frmpd1, Gbe1, Grid1, Ckmt2, Aspa, Vmn2r129, Cops8, Atrn, Vmn1r10, Triqk, Zfp125, Adh7, Ehd4, C1rl, AY512931, Or12e13, Txlng, Vmn1r152, Tasl2, Vmn1r142, Fabp3, Vmn2r96, Wfdc10, Or52e15, Lrrc26,
H2-Ea, Cdh19, AW551984, Vpreb3, Rdh9, Sec61b, Cpt1b, Gzmb, Cyp4f16, Spp1, Zfp830, Cwc22, Ptprz1, Tmc5, Vmn2r85, Slc52a3, Vmn2r51, Tnnt2, Cd300ld5, Slc35g2, LOC433053, Pramel27, Wif1, Cox7a1, Slc15a2,
Cdc7, Defa3, Pln, Pdk4, Scgb3a1, Acaa1b, Zfp986, Tcap, Sphkap, Mela, Cfap126, Tlr11, Gm5859, Sh3gl2, Vmn2r13, Muc5b, Hepacam, Or8g30, Or52ab7, Cbr4, Cacna1e, Pygb, Alpk1, Lrg1, Vmn2r43,
Mmd, Gm3579, Erdr1x, Mettl21e, Hc, Ltf, Lgi1, Gm3892, Vmn1r168, Bglap3, Trappc2l, Ankrd1, 1700031F05Rik, Teddm1b, 4930555G01Rik, Klk1b1

Study: GSE50836
